Organism: Mus musculus
Source: Enrichr library Gene Perturbations from GEO
Set type: genes differentially expressed after knockdown, knockout, mutation or overexpression of the named gene
Resource: http://www.ncbi.nlm.nih.gov/geo/

Up-regulated or higher (392):
Thap12, Zfp763, Prkd2, Notch2, Park7, Ube2g2, Tmem64, Hsph1, Plekha3, Pwp1, Tsr1, Ppip5k2, Tlr7, Gm12191, Cxcl2, Mrpl49, Atxn7l3, Clec4e, Jtb, Sft2d2, Snora28, Ly96, Lamp2, Hikeshi, Snord35a,
Ube2n, Imp4, Ms4a4a, Aste1, Thap2, Zfp954, Rnf2, Prdx6, Asah1, Clec4a1, Trim30a, Trmt1l, Phf11c, Fkbp4, Slc12a4, Hsp90ab1, Ptgs1, Utp4, Vdac2, Ddost, Cops4, Grn, Nipsnap2, Dnajb1, Mtbp,
Zbtb14, Ctsl, Ints3, Jun, Lgi1, Aimp1, Plin2, Ubxn2b, Tmem176b, Diaph2, Ppp2r2d, Senp1, Il1r1, Nr3c1, Abca9, Clcn7, Mafb, Srp72, Ric8b, Adsl, P4ha1, Ero1a, Adgre1, Qars1, Fancm,
Usp10, Cd81, Snx6, Suclg2, Clec4a3, Rps15a, A630089N07Rik, Snord1b, Slc38a2, Tars1, Aldh1a7, Rad1, Zfp809, Plekhj1, Xbp1, Rps18, Sf3b3, Sirpa, Mrpl22, Sarnp, Csf1r, Irf7, Nop53, Khdc4, Mybbp1a,
Ctss, Psat1, Mela, Hmces, Phf12, Cct3, Cacybp, Bmp2, Tlr4, Prokr1, Ankfy1, Hps3, Gapt, Dpp9, Epx, Ino80c, Angel2, Rhob, Sumo1, Slc25a20, Oasl2, Axl, Prg2, Ear2, Mtrf1l,
Hspa1b, Cnot8, Lsm3, Slc39a9, Zfp992, Nap1l1, Nfu1, Nt5dc2, Gdap2, Mrpl13, Kbtbd4, Sec61a1, Dctn5, Cnpy4, Purg, Rif1, Ccl3, Usp5, Polb, Ear1, Asns, Ift52, Speer8-ps1, Reps1, Trim12a,
Tia1, Arl5a, Sike1, Stam2, Glrx3, Exosc8, Cd4, Dock7, Alox15, Aoah, Akr1e1, Nop10, Cul4b, Crot, Zbtb41, Rev3l, Itm2c, Stambp, Zfp991, Snord49b, Aco1, Uchl3, Lmbrd2, Nr2c2, Atp6v0d2,
Cdk5rap1, Zfp266, Pdia6, Trpm7, Ctsz, Mcm8, Cd86, Mrpl38, Fosb, Zc3hav1l, Slc30a6, Ear6, Slc15a2, Rgs1, Mat2a, Oas1e, Ppp4r1, Ddx19a, Ppfia4, Ifngr1, Nrros, Med18, Fyb1, Ctsa, Vsig4,
Pea15a, Selenos, Lgals3bp, AI607873, Apoe, Zfp971, Atic, Gspt1, Hsp90aa1, Aggf1, Acot2, Il2rg, Gpr137b, Ints8, Commd6, Plrg1, Prmt5, Chordc1, Mrpl45, Prpf3, Mapda, Nnt, Etaa1, Per1, Plekho1,
Ccdc117, Tlr13, Idh2, Ciao2a, Srpk1, E2f6, Wdr76, Prkcsh, Atg4c, Fars2, Npat, Khnyn, Wdr35, Phtf1os, Ugt8a, Olfm4, Dab2, Nop9, Tufm, Pomp, Entpd1, Rbm45, Thoc3, Abitram, Trim30d,
Prelid2, Gm6548, Tomm40l, Rnps1, Smim10l1, Oas1a, Gtf2h3, Prps1, Sirt1, Ints2, St13, Cmc2, Dimt1, Il10rb, Cd302, Slc7a8, Mrto4, Tinf2, Ly9, Guf1, 3110040M04Rik, Zbtb25, Irf9, Igf1, Ndufa9,
Tlr8, Mpzl1, Rbks, Ufsp1, Wfdc17, Atp2b1, Adgre4, Fbxo45, Dera, Arb2a, Nme7, Zfp592, Pawr, Sec14l2, Slf2, Il1rl1, Rcbtb1, Elovl1, Hacd1, Snx16, Cd5l, Abcg3, Eif2b2, Rbm12b2, P4hb,
Pla2g15, Gpc4, Utp18, Slc15a4, Itpa, Tfec, Otub2, Arpp19, Zfp280c, Med22, Rtp4, Cers2, Ctsh, Ear10, Mphosph10, H2ac4, Tubgcp4, Pnpt1, N4bp1, Mepce, Anxa5, Timm21, Coa7, Luc7l, Agpat5,
Hnrnpll, Myc, Dhrs1, Npc1, Zfp958, Ganab, Dnaja1, Tbc1d8b, Cdk4, 1810030O07Rik, Stip1, Nudt11, Ldb1, Hspe1, Mga, Umps, Tango2, P2rx4, Wwp1, Bcl2a1a, Pop4, Gid4, Neto2, Rabl6, Smpd1,
Sdc3, Slc6a6, Itgb5, Prcp, Ear12, Tomm34, Cd63, Exog, Pla2g7, Rps11, Tent4a, Ddx10, Pdia3, Mettl26, Klhdc3, Nom1, Eif3f, Mertk, Apmap, Trmo, Dad1, Clec4n, Lgmn, Rpl39, Stard7,
Cd209f, Tatdn2, Kpna3, Zfand2a, Hspa8, Emc6, Dtwd1, Bin2, Id2, Rabif, Uspl1, Polr1a, Camk1, Arln, Oas1b, Ahsa1, Rpp38

Down-regulated or lower (208):
3110053B16Rik, 4921509C19Rik, 4930433I11Rik, 9830107B12RIK, A730017L22Rik, AI413582, Ajap1, Ankrd22, Anxa1, Apol10a, AW112010, B3gnt2, B430203G13Rik, Camp, Ccm2l, Chil3, Cxcl9, Cyp2c66, Cyp2d40, Cypt2, Ddx3y, Defa2, Defa20, Defa26, Defa32,
Dynlt1a, Fcrl5, Foxh1, Fpr2, G530011O06Rik, Gbp2, Gm10375, Gm10670, Gm15455, Gm20747, Gm20806, Gm20809, Gm20815, Gm20831, Gm20852, Gm20854, Gm20865, Gm20877, Gm20917, Gm2889, Gm3002, Gm4841, Gm4983, Gm7609, Gm8096,
Gpr141b, Gvin-ps3, Gvin1, Gvin2, H2ac6, Hrnr, Ide, Igf2os, Ighv1-26, Igkc, Igkj1, Igkv1-135, Igkv4-55, Igkv4-59, Igkv4-68, Igkv4-80, Iigp1b, Il7r, Inhbc, Jchain, Kbtbd12, Klk9, Krtap10-22, Krtap2-20, Krtap3-1,
Krtap31-1, Krtap5-3, Krtap6-7, L2hgdh, Lce1b, Lce1g, Lcn2, LOC433053, Loxl2, Ltf, Lyzl6, Mageb16-ps1, Mettl23, Mid1, Mir449c, Mir679, Mir680-1, Mir680-2, Mir713, Mir99b, Mmp8, Neu2, Ngp, Ntmt2, Nxph1,
Oas1d, Obox7, Olfr100, Or10ak9, Or10d4, Or10d5j, Or10g1, Or10z1, Or13a1, Or13a24, Or14j2, Or1ad8, Or1e31, Or2aj5, Or2h1, Or2t49, Or2w4, Or2y11, Or4c52, Or4d1, Or4d10, Or4k36, Or4x15, Or4x6, Or51a25,
Or51a5, Or51f2, Or52ab4, Or52e19b, Or52e2, Or52s19, Or52s1b, Or5b109, Or5d37, Or5e1, Or6c203, Or6c8, Or6z6, Or8d1, Or8k3b, Oxct2a, Parva, Pate11, Plac1, Potefam3a, Pramel39-ps, Pramel52-ps, Rdh18-ps, Reg4, Retnlg,
Rny3, Ro60, S100a8, S100a9, Sbpl, Serpina3f, Slc22a13, Slc9b2, Slfn1, Snca, Snord115, Snord116, Snord15b, Spata31, Spatc1l, Spib, Sprr2a2, Sprr4, Ssty2, Tacr1, Tcf23, Teddm1b, Tex13c1, Tgif2, Thumpd2,
Tmem254, Tnfrsf11b, Trgv2, Trpm4, Try10, Ttll9, Tubb2a, Usp17ld, Vax2, Vmn1r-ps79, Vmn1r100, Vmn1r112, Vmn1r114, Vmn1r132, Vmn1r139, Vmn1r142, Vmn1r149, Vmn1r151, Vmn1r152, Vmn1r155, Vmn1r158, Vmn1r193, Vmn1r204, Vmn1r213, Vmn1r246,
Vmn1r57, Vmn1r93, Vmn2r30, Vmn2r33, Vmn2r42, Vpreb3, Wfdc21, Zfp42

Set: Ifng KO mouse GSE22656 sample 1108
Study: GSE22656
